Gene list: BRD-K79148949
Species: Homo sapiens
Database: Harmonizome dataset LINCS L1000 CMAP Chemical Perturbation Consensus Signatures
Set type: small molecule perturbation
Association: gene-small molecule associations by differential expression of gene following small molecule perturbation
Measurement: gene expression by L1000 assay

Increased expression (267):
TUSC2, SLC22A14, GIPC1, SSNA1, LILRB3, DNAAF1, RFX2, PRSS22, AP5S1, VAPB, ZNF324B, LIPE, PKP3, IRF5, CHRNB2, UBOX5, GLP1R, MSMB, PRELP, ABHD11, COX5A, IL36A, ITPA, ITPKA, THEM6,
MOSPD3, TMED1, PTGES2, RCC1, PAQR4, LILRA3, PEX10, CRYGD, MAL, PTCRA, SNAPC2, KLK6, ZNF428, PRKG2, WNT8B, LSM2, SCEL, CD1B, FBXL8, TAF6L, SEMA3B, CASP5, SCRIB, ZNF16, FGF6,
PRMT1, SERPINB13, FOXN3-AS2, KCNS1, NR6A1, TSPY1, CRYBB3, PIGB, MED31, HTR1D, OR1A1, ELP5, PILRA, SCN3B, TBC1D22A, RDH8, BCAT2, GPX1, PMS2P5, SLC13A4, PRR34, SHARPIN, DDRGK1, AGPAT3, PTDSS2,
KRT8, CBX2, MPI, FUT2, ZFTRAF1, PARD6A, HTR5A, FGFBP1, ZNF576, GADD45GIP1, ITPK1, RFC2, CDX4, STX11, AP4M1, PYCR3, LHX1, P2RY2, CFAP410, SFMBT1, ELOVL1, SULT2B1, CAMKMT, LILRB1, RASSF7,
URM1, ZNF629, POM121, CLDN9, NECTIN1, PHLDA3, DHRS12, YY1, CATSPERZ, LSM4, NLE1, ZNF35, CCK, SINHCAF, SPEF1, TM7SF3, MRPS12, FOXJ1, TRAPPC9, CCL1, ABHD8, PTGES, TNFRSF14, WDR4, HSPB7,
MALL, PRR7, KLK2, IHH, SLC25A23, MRPL23, SLC35F6, ENDOG, LILRA1, PRRG2, RIN1, QTRT1, BTN2A3P, ERF, SLC41A3, SLC19A1, ZNF79, GRK1, PEAK1, GPAA1, CAMK1, LRP3, EXD3, GPR135, KCNQ4,
AIMP2, POMT2, STK24, BCL2L11, SOBP, ZBTB7B, SERGEF, ZFYVE9, IDUA, PRKCG, ACOT9, HKDC1, P2RX2, IL10RB, B3GNT4, SH3GLB2, PPP1R26, CD151, TUBA8, ALOX15B, CLBA1, HOXD9, SPAG4, GJD2, CD80,
S100A2, LINC01565, C12orf43, NPR1, VWA7, SLC7A1, NOP14-AS1, HGH1, PGM5, UBE2M, DDA1, PRMT5, GPRC5A, PYY2, ENTPD6, ALDH3A1, GUCA1B, GFER, CDT1, PAK4, DNAH3, TACO1, TMEM160, SMS, TGM5,
RNF208, CPVL, MISP, NOP56, BAX, MECR, WNT7A, GRAP, ADGRG1, CLUL1, TNFRSF12A, TSPAN1, FNDC8, EXOSC4, ZBTB32, CDKL2, S100G, KIFC3, IKZF4, CPTP, MYL5, EPN1, MBD3, NHEJ1, SPIDR,
ABR, NFKBIL1, ZNF358, PPAN, MUC4, R3HDM2, NLRX1, PSMC3, MSLN, SARS2, TEX264, PML, PDE9A, EEF1D, GSTM5, TRIP10, TOLLIP, GFUS, POLDIP2, NMRK2, JMJD7, AVPI1, HRAS, DMAC2, TOP6BL,
RRP1, PIN1, CINP, TCF3, PRELID3A, ADGRE3, PEX16, UNKL, PADI1, USP5, HCK, CRLF1, PRKACA, ARFRP1, SLC6A11, PLEKHA4, PGLS

Decreased expression (192):
ALAS1, PPFIA1, LARP4, EHHADH, MBD4, ITGAV, CYLC1, HGF, CSAD, BBS9, NLRP1, COL6A1, MAN2A1, CBLN1, DDR2, GABRA6, PHKA2, H2BC5, FAM13A, LOC730101, SPATA6L, FRYL, MYLIP, WWC3, MMP16,
AVL9, ZKSCAN8, SIRT4, PNISR, DAB2, BTN2A1, TAT, SF3B1, TARDBP, DDX5, HMBOX1, ELMO2, EP400, APP, BTAF1, OGT, BSDC1, PCGF3, CENPE, ADAM7, WDR59, UBR2, ADAM12, LUC7L3, SMAD5-AS1,
FGF14, UNC13B, PCF11, RNF44, GAL, FAM169A, GYPE, CTSK, NDFIP1, PMCHL1, MTMR8, SLC2A2, MAT1A, FNBP1L, ADH6, DIO1, SLC16A2, LEPROTL1, RAB11A, DIAPH1, NRXN3, FUBP1, NUP153, RBL2, SERPIND1,
PAFAH1B1, SFSWAP, GLCE, IST1, PRKG1, IGF2R, SYCE1L, BCHE, GSDMB, SLC35A1, WDR19, CDH11, PCOLCE, BHMT2, HOXA5, CYP3A4, NUCLEOLIN, CXCL12, JARID2, AFAP1, KRTAP4-7, BLTP1, GTF2E2, SEMA3E, GSE1,
ROCK2, ST3GAL1, JAK1, VASH2, MYO9A, SERP1, GOLGA4, CYP39A1, MMP3, PRP4K, PPP6R3, CETP, HNRNPA3, LCOR, CALCOCO1, GRIK2, LCAT, ZCCHC8, NEUROD1, UGT2B4, PDE1C, NR1H3, FABP1, ANO1, HAO1,
MINAR1, PRKAB1, USO1, AMMECR1, SMARCA1, ARMCX1, TASOR2, DHX16, ACAP2, CDO1, ZNF302, NRIP3, COL21A1, NRDE2, CRTAM, F13B, TPST2, NMRK1, MINK1, KPNA6, ASPM, SARAF, PLPPR1, MBL2, TIMP3,
LCK, TAF7, CD248, KIF20A, TRPA1, TOMM70, PRRC1, ZIC3, MMP2, FHOD1, EGF, ARHGAP25, ATP2A2, SYNE1, TMBIM6, ARMCX3, FMO5, RSBN1, CYP2C8, CSRNP2, ALDH8A1, XPNPEP3, USP10, NUP205, MINPP1,
CYP4A11, SULT2A1, GPR63, LINC00588, PHOX2A, TRAF5, CYP3A7, ZNF492, SENP5, CBX1, THUMPD1, PURG, ATP6AP2, DCAF16, DHX29, BUB1B, KIRREL1
